# A549 JNJ-26854165 10UM 24H

Organism: Homo sapiens
Source: Enrichr library Sciplex Drug Perturbation Signatures 2025
Set type: genes differentially expressed after treatment with a drug or compound
Resource: https://jaspar.elixir.no/

Up-regulated or higher (499):
RAB11FIP1 UBL4A HERC4 UVRAG LGALS3BP IDI1 FADS2 KDM3B COP1 TMEM230 AGFG1 ERC2 VPS54 HSPB1 KDM5B HDLBP ZMYND8 CTSL TM9SF2 INPP4B RPS11 YLPM1 ZFYVE16 THSD4 COX6C
MAP2K6 TAF3 CAVIN1 TRIM24 ALDH3A1 CD99L2 AURKB RNF24 SEC11A EIF3A GNB1 AUH PCNA RHPN2 ATP1B3 MUSK OSBPL10 PRAG1 RPL37A PTOV1 MKLN1 UBR4 RPS19 EDF1 MARF1
ZFHX3 PIGU WWP1 SPG7 LRP8 KLHL5 UQCRC1 NFAT5 TLE4 ANKRD30BL MED13 CHD8 BICDL1 LOC112694756 SH3D19 MPDU1 SOX9 ZNF827 YWHAE APLP2 DHCR7 CCNY SPTLC2 NQO1 FRMD5
ABL1 SCD LRRFIP1 CLASP1 ANXA4 PRKCA BHLHE40 RPS18 NPAS2 ZNF217 ARHGAP35 SETBP1 SMCHD1 SLC12A2 ELL2 PDE7B CUEDC1 SMURF2 OPHN1 ATP6V1D CYRIB BASP1 KANK1 RABL6 ARHGAP21
S100A4 GNAI1 YWHAB VPS8 MMP1 ANKRD12 RAB29 UNC45A GDNF FOXJ3 SLC38A6 ARHGAP24 HILPDA EFR3A CRLF3 CXXC1 NBEA THSD7A TRIM16 MICAL3 RAB7A DMXL2 ELOVL6 RORA COL4A4
DST TRIML2 ACTN4 PKM PPM1D NCAPD2 NPEPPS TNFRSF10A HECTD1 TMBIM6 TTLL4 STAT6 ENO1 SNX3 PCM1 ECT2 ADH5 ATP1A4 AKR1B1 MAGT1 PGPEP1 TM7SF3 SPECC1 APP NSMCE2
RTN3 SQLE ZNF106 SNF8 MBD5 RPS8 SLC25A13 TMEM156 HMGCS1 TEAD2 GPR161 ROCK1 DSTN BCL2L1 PRR11 ZNF787 MKNK2 ALDH1A1 SYT1 AAK1 FASN SCAF11 M6PR IRF3 SLC7A11
AKR1C2 RPS2 HSD17B14 ATP2B1 FBXL5 EGFR RPL29 DNASE2 CRTAP UBE2H ARFGEF2 ABCC2 ASAH1 BAX PRR12 SLC6A4 FNDC3A KAT6B UBASH3B AATF ABTB3 PTPRJ MICU1 NRG2 NUCKS1
SIK3 ZMAT3 USP47 TBC1D5 PLCE1 NLK HRNR VPS13C RNFT2 LMBR1 ARL2 TANC2 RPS6 DHX9 RPL19 PRKD2 PLEKHH2 TET1 SH3KBP1 RPS27L NDRG3 SDC1 DNM1 FBXW8 RDX
PFN1 XPO1 EFNA5 SLC4A2 PSMA7 CEBPD RPL27 S100A6 ZBTB4 RPH3AL MAP4K4 PYGO1 TRIP12 ST3GAL2 HUWE1 RNF213 CAPN1 SPAG9 XIAP HSD17B12 HSP90AA1 S100A10 IRF2BP2 MEGF9 UGDH
AP2M1 CFLAR ZDHHC20 SLC44A1 CHD9 SPPL3 METTL2A WDR70 POLR2B HIF1A AVL9 BMERB1 PRRC2C PSMA4 SRPK2 ZFC3H1 MVD KPNA6 RPL13A ALDH3B1 TSPAN3 CALM2 IGF1R KIF1C ICMT
IREB2 YIPF5 XPO4 ACSL4 PI4KA NRIP1 FBLN1 GSPT1 ATRN DPYSL2 NRCAM H3-3B WASF2 BDP1 MYH14 ACSS2 ZNF148 BDNF UBE2R2 VPS41 UPF2 VOPP1 TNFSF15 MTDH BLTP2
NRAS ABHD12 TAOK1 MFSD6 IGFBP6 SIDT1 PPDPF B9D1 PDE1C SMG7 WIPF2 NUDCD3 VPS13A ARHGAP18 EMP3 RYBP CNNM1 LHFPL2 METTL8 REV3L KIFC3 BRI3BP AFDN CALD1 MBOAT7
ZKSCAN1 ZXDC NFATC3 BLVRB PDE8A RTN4 TAPBP ALG13 PPP2R5E UBE2G2 CAMK2G RPLP1 RSF1 EHD2 SSH1 DCAF17 KANTR MYO1E RPS3 PKD1L2 FBXL18 UGGT2 KANSL1 MAP1B RPS6KC1
EP400 MOB1A AKR1B10 SLC6A6 CLIP2 CREBBP SPINT2 PSME3IP1 RAB6A RAD51B COL4A5 AP2S1 SMARCA2 PRDM4 CHD3 NRG1 TMEM135 SOAT2 RFX7 FDPS MMAB FDFT1 HCFC1R1 EIF4G3 NEMF
LRP10 WDFY3 WRN CYB5B KRT19 CLU NR5A2 BTG1 POGZ USP14 TRPM7 RDH11 PTPRM RUNDC1 AHNAK2 SETD3 CPPED1 CIB1 NSD1 ITGB5 PHF21A MAVS LRBA MYOF FKBP3
SYNE2 UBQLN1 ITM2B ELF3 OGDH UBE2S GOLM1 KHDRBS1 HADHA DCP1A ARL4C SMG6 FMNL2 SET RAI14 ETFA CST3 MZT2B ITPK1 HSPA4 GFOD2 EXOC6B RAB27B UTRN EPHX1
MTA3 GARRE1 RAPH1 HECTD4 MPG TMEM97 CCDC88A ACTN1 TOB1 ACSL3 SLC35F3 SLC2A6 PCDHB16 PPP3CA FKBP1A ATP13A3 MDM2 FXYD5 LARGE1 SMURF1 PRXL2A LRP6 MGAT5 PPCDC ADAM23
TMTC2 PNKD JUP NADSYN1 ARL6IP1 PIP4K2A SMARCA1 FMN1 FBXO11 ITPR2 SLC25A16 PTEN SEPTIN7 KRT18 ANK2 RCOR1 CLTC ZFR PRSS23 ATAD1 GLG1 GPX2 PCNX1 COL5A2 TGFBRAP1
SQSTM1 HDAC8 GRAMD1B AKR1C1 GNG12 DUSP6 SLC35E3 ITGA2 TESC SMYD3 WNK1 IER3 PTMS GGT7 AMIGO2 MAPRE2 MCTP1 KPNB1 WDR54 WDR35 RAB3B ATP1B1 DDB2 KIAA1958

Down-regulated or lower (500):
ABCC1, ABCC3, ABHD18, ACAD10, ACBD5, ACTG1, ACTR3, ACYP2, ADAM10, ADAM9, ADGRA3, ADGRG6, AFG2A, AGAP1, AGO2, AGR2, AHNAK, AK1, AKAP10, AKT3, ALG5, ANKIB1, ANP32B, ANXA7, AOPEP,
AQR, ARF1, ARF4, ARFGEF1, ARHGAP26, ARID1B, ARL15, ARRB1, ASPH, ASPM, ASXL1, ATP2A2, ATP5F1C, ATXN2, ATXN3, AUTS2, AXL, B4GALT4, B4GALT5, BAZ1B, BAZ2B, BCAS3, BCLAF1, BICC1, BICD1,
BIRC6, BMPR1B, BRAF, BZW2, C1S, C5, CA12, CACNA2D1, CADM2, CALR, CALU, CAMKMT, CANX, CAPNS1, CARS1, CASC3, CASK, CATSPERB, CCDC12, CCDC125, CCSER2, CCT4, CD44, CDC42BPB, CDK13,
CDK6, CDKAL1, CENPF, CENPP, CEP112, CERS6, CFH, CHD1, CKAP4, CLDN2, CLMN, CLNS1A, CMIP, CMSS1, CNTN1, CNTNAP3, CNTNAP3B, COBL, COMMD1, CPLANE1, CPLX2, CREB3L2, CRIM1, CRK, CSGALNACT1,
CSNK1A1, CSNK2A2, CTBP2, CTTN, CUL1, CYFIP1, DAPK1, DARS1, DCDC2, DDAH1, DDX56, DENND1A, DENND2B, DENND5B, DGKD, DHRS3, DNAH14, DNAJC10, DNAJC11, DNAJC16, DNAJC5, DNM2, DOCK5, DSCAM, DTD1,
DUSP16, DYNC1H1, EHBP1, EIF3K, EIF5B, ELF2, ELMOD3, EML4, ENAH, ENOSF1, EPAS1, ERI3, ERRFI1, ESYT2, ETF1, EVA1C, EXT1, EZR, FAM107B, FAM13A, FANCA, FBXL17, FBXL20, FCHO2, FGA,
FGB, FGD6, FGFR1, FGG, FHIT, FILIP1, FLVCR1, FN1, FOSL1, FOXK1, FOXP1, FSTL4, FZR1, GABRB3, GALNT10, GAPDH, GAREM1, GCLC, GFPT1, GLDC, GLIS3, GMDS, GNB5, GPATCH2, GPATCH8,
GPC6, GPS2, GRAMD1A, HACD2, HACD3, HERC2, HEXA, HIP1, HNRNPC, HNRNPL, HNRNPR, HNRNPU, HOMER2, HP1BP3, HSPA5, HSPA9, HSPD1, IARS1, IGF2BP3, IGFBP3, IGFBP4, IMMP2L, INF2, INTS10, INTS7,
IPO9, IRS2, ITFG1, ITGA3, ITGAV, ITGB1, ITGB4, JMJD1C, KDM5A, KIDINS220, KIF14, KIF5B, KLF13, KMT2A, KMT2E, KMT5B, KRIT1, KRT7, KRT8, KRT81, KYNU, LAMA5, LAMC1, LATS1, LDHB,
LGR4, LIMD1, LIMS1, LINGO2, LLGL2, LMCD1, LONP2, LPGAT1, LPIN2, LUC7L3, LYRM4, MACROD2, MAP3K11, MAP3K14, MAP3K20, MAP4K3, MAP4K5, MAPKAP1, MASTL, MCU, MED12, MED27, MGST3, MIDN, MLEC,
MPRIP, MRPL13, MRPS35, MSH3, MSRA, MTUS1, MUC5AC, MUC5B, MYADM, MYBBP1A, MYO10, MYO1B, MYO1D, MYO9B, NAA35, NAV1, NBDY, NCAPG2, NCKAP5, NCOA1, NCOA2, NCOR1, NDUFS6, NEB, NECTIN2,
NETO2, NFE2L2, NFIA, NFKB1, NFX1, NHS, NMT1, NOL10, NOP58, NRDE2, NT5C2, NTN4, NTRK3, NTS, NUBPL, NUMB, NUP160, NUP54, OLA1, PALLD, PAQR5, PARD3B, PARP4, PATJ, PAWR,
PCBP2, PCCA, PCDH9, PCED1B, PCMTD1, PCNX2, PDE10A, PDE3A, PDE4B, PDE4D, PDXDC1, PER2, PHACTR2, PHGDH, PHLPP1, PICALM, PIGB, PITPNC1, PKN2, PKP4, PLEKHM3, PLXND1, PMEPA1, PMM2, PNPT1,
POLR2L, PON2, POU2F1, PPP1R12B, PPP1R9A, PPP2R5C, PPP4R1, PPP6R3, PREPL, PRKCE, PRKCSH, PRKDC, PROCR, PROSER2, PRPF3, PRPF8, PRRC2B, PSD3, PSEN1, PTCD3, PTGES2, PTGES3, PTGR1, PTK2, PTP4A2,
PTPN4, PTPRG, PUM2, PWP1, R3HDM1, R3HDM2, RAB10, RAB1A, RAB5A, RAD23B, RAP1B, RARRES1, RARS1, RBFOX3, RBL1, RBM14-RBM4, RBM3, RBM47, RBMS1, RBMX, RBPMS, RHOBTB1, RNASE12, RNF168, RNF19A,
RNF216, ROCK2, RPL7A, RPL8, RPN1, RPS14, RPS29, RPS5, RPSA, RPTOR, RRBP1, RRM1, RUFY1, RUVBL2, SBF2, SBNO1, SCAF1, SCFD2, SDCCAG8, SEC14L1, SEC31A, SEC63, SEMA4B, SEPTIN10, SERPINE1,
SETD2, SGCD, SHANK2, SIPA1L1, SKIL, SLC16A4, SLC22A3, SLC25A17, SLC2A3, SLC35F5, SLC38A9, SLC39A11, SLC41A2, SLC45A4, SLC7A5, SLIT3, SLMAP, SMAD2, SMAD3, SMARCAD1, SMARCC1, SMC4, SMIM14, SNAP25, SOS2,
SPATS2L, SPC25, SPIDR, SPTAN1, SRGAP1, SRPK1, ST6GAL2, ST8SIA4, STIP1, STK24, STRN3, SUPT6H, SYAP1, SYNE1, SYNRG, TAF15, TAGLN2, TAOK3, TBC1D22A, TBC1D8, TCF12, TCF25, TENT2, TENT4A, TFPI,
TGFBI, TGIF1, TGM2, THADA, THBS1, TJP1, TLK2, TM9SF3, TMCC1, TMEM123, TMOD3, TNPO3, TOM1L2, TOMM70, TPCN1, TPI1, TPM4, TRAP1, TRAPPC9, TSC2, TTC7A, TXNRD1, UBAP1, UBE2V2, UBR3,
UBR5, UGGT1, USP36, USP9X, VEZT, VKORC1L1, VRK2, WDR26, WIPF1, WWC1, WWOX, WWP2, YEATS2, YWHAQ, ZBTB20, ZCCHC7, ZFAND3, ZMYM2, ZNF146, ZNF207, ZNF292, ZNF562, ZSWIM5, ZSWIM6, ZSWIM7
